Gene set: MEIS2
Organism: Homo sapiens
Source: Harmonizome dataset CM4AI KOLF21J CRISPRi Gene Perturbation Atlas
Set type: gene perturbation
Association: gene-gene perturbation associations by differential expression of gene A following perturbation of gene B
Measurement: gene expression by RNA-seq
Meis homeobox 2. This gene encodes a homeobox protein belonging to the TALE ('three amino acid loop extension') family of homeodomain-containing proteins. TALE homeobox proteins are highly conserved transcription regulators, and several members have been shown to be essential contributors to developmental programs. Multiple transcript variants encoding distinct isoforms have been described for this gene. [provided by RefSeq, Jul 2008] (NCBI Entrez Gene Database, 4212)

Increased expression (243):
ARL5C, PLIN1, PLIN4, SCGB3A1, HCRTR1, MILR1, SOX14, OR2B6, RIMBP2, C8orf48, WT1, CELF3, SPAM1, PCDHA2, CD300LG, GJA9, TMPRSS11E, HLF, STKLD1, FGD2, C1orf53, AKR7L, SLC26A4, KCNJ1, PAX3,
CEP295NL, SPINK14, CORO6, PTGS2, GYS2, OIT3, SLC10A4, PCDHGA12, SMCO1, EBI3, WFDC12, NPIPA3, FGL2, ASPA, C19orf67, LYNX1, PCDH8, C1orf146, LRRC10B, TNS4, LCN15, PFDN1, SYCE3, ANKRD30A, LOC124905976,
VEGFD, OTOF, UNC93A, AVPR1B, LTB4R2, CLDN18, APOBEC3A, BDKRB2, MIOX, MYPN, G6PC1, SPATA46, CIMIP2C, LOC124906010, H3C13, CIBAR2, TUBB8B, TEX55, CBY2, DEFB131B, CFAP141, CFAP100, TSPAN8, PRG4, ASIC3,
BHLHA9, AWAT1, IL6, DMBX1, OR2A12, MSX2, TMEM236, TMEM235, ULBP2, AXDND1, MYOC, PIWIL1, NPIPB8, ZAR1L, ARMC12, FGFBP2, FAM131C, TARM1, IL1R2, SASH3, CDKN2A, CCR4, EDAR, KLF2, ZMYND10,
HLA-DQA2, IL12A, CAMLG, PRR35, ABCB1, TH, ZC3H12D, SMIM17, ITGAM, DAND5, ROM1, NTN5, CFAP47, KLK11, SPRN, OXGR1, BPIFB1, FNDC8, FNDC9, TBC1D10C, CYSLTR1, CDH10, IL1B, ENTPD2, PCDHGA7,
SHISA8, SMYD1, IL19, DLX2, FITM1, PRH2, SERPINB3, GPRC5D, MEIS2, GPRC6A, GBX2, STOML3, LMX1B, PPP1R27, GALNT9, ZPBP, C5orf46, LRRC24, ART4, TMPRSS12, KCNK16, XCR1, POTEJ, OTOP2, NPAS4,
MLC1, CYP2W1, PIK3R6, LRRC31, CA5A, RNF148, NNMT, SH2D1B, SLC7A9, FRMPD1, MSMP, TULP2, TNFRSF19, CNBD1, KANK4, TTI2, MRPL38, VWCE, SRGAP2C, EIF2S2, SMIM41, SWAP70, GTF2H4, RECQL4, TMEM14A,
FASTKD4, GDPD4, NAT2, RIBC1, RELN, NACA2, TBL1X, AP3S1, SEC22B, AK7, NUDT21, BIK, CCR10, FUT1, CCDC9, RDH13, EIF2B3, PABPC1L2A, NDUFB3, BAIAP3, CDKN1B, PSMD14, MYD88, DHX35, MYH7B,
RNF112, LDHAL6A, ODAD1, P4HTM, GNAT2, GPR34, ARHGAP36, GLG1, NPNT, SELENOO, PTGER2, NAGPA, C12orf60, CDC40, EFNA4, GUCY1A1, EMILIN1, GTF3C4, API5, ZC3H12B, PRDM4, FDX2, RETREG3, SLC25A27, MORC4,
TIMCC, PMEL, AUH, RPS6KB1, DAGLB, CENPM, PFN2, EPHX3, RTN1, TSSK3, ABHD17B, PDXP, GFOD1, CCZ1, C1orf198, VASP, L3HYPDH, U2SURP

Decreased expression (107):
- UCP3 (uncoupling protein 3)
- PLGLB1 (plasminogen like B1)
- CD177 (CD177 molecule)
- CMTM2 (CKLF like MARVEL transmembrane domain containing 2)
- LBHD1 (LBH domain containing 1)
- ROBO1 (roundabout guidance receptor 1)
- C1orf162 (chromosome 1 open reading frame 162)
- FAM186B (family with sequence similarity 186 member B)
- TEKT5 (tektin 5)
- ZNF99 (zinc finger protein 99)
- PKD1L1 (polycystin 1 like 1, transient receptor potential channel interacting)
- CRYGN (crystallin gamma N)
- B3GNT3 (UDP-GlcNAc:betaGal beta-1,3-N-acetylglucosaminyltransferase 3)
- SLC26A5 (solute carrier family 26 member 5)
- OVCH2 (ovochymase 2)
- RASL10A (RAS like family 10 member A)
- RAPSN (receptor associated protein of the synapse)
- MYBPHL (myosin binding protein H like)
- LEP (leptin)
- DDTL (D-dopachrome tautomerase like)
- AMN (amnion associated transmembrane protein)
- RIBC2 (RIB43A domain with coiled-coils 2)
- TMOD1 (tropomodulin 1)
- HTR3E (5-hydroxytryptamine receptor 3E)
- C11orf42 (chromosome 11 open reading frame 42)
- CFAP206 (cilia and flagella associated protein 206)
- UBE2QL1 (ubiquitin conjugating enzyme E2 QL1)
- CYP2C18 (cytochrome P450 family 2 subfamily C member 18)
- DOK7 (docking protein 7)
- CFAP57 (cilia and flagella associated protein 57)
- PABPC4 (poly(A) binding protein cytoplasmic 4)
- TCL1A (TCL1 family AKT coactivator A)
- PTPRO (protein tyrosine phosphatase receptor type O)
- SBK2 (SH3 domain binding kinase family member 2)
- YWHAZ (tyrosine 3-monooxygenase/tryptophan 5-monooxygenase activation protein zeta)
- CASKIN1 (CASK interacting protein 1)
- FKBP15 (FKBP prolyl isomerase family member 15)
- PTPA (protein phosphatase 2 phosphatase activator)
- GUCY1B1 (guanylate cyclase 1 soluble subunit beta 1)
- MYO15B (myosin XVB)
- POM121L2 (POM121 transmembrane nucleoporin like 2)
- ITGA5 (integrin subunit alpha 5)
- MTCL1 (microtubule crosslinking factor 1)
- XPR1 (xenotropic and polytropic retrovirus receptor 1)
- RPA3 (replication protein A3)
- CASTOR2 (cytosolic arginine sensor for mTORC1 subunit 2)
- TBKBP1 (TBK1 binding protein 1)
- EIF2B1 (eukaryotic translation initiation factor 2B subunit alpha)
- SPATA16 (spermatogenesis associated 16)
- ZNF512 (zinc finger protein 512)
- MBNL2 (muscleblind like splicing regulator 2)
- WSCD2 (WSC domain sialate O sulfotransferase 2)
- ARHGEF19 (Rho guanine nucleotide exchange factor 19)
- PPM1N (protein phosphatase, Mg2+/Mn2+ dependent 1N (putative))
- TTLL7 (tubulin tyrosine ligase like 7)
- CAPN7 (calpain 7)
- PIAS4 (protein inhibitor of activated STAT 4)
- TNS3 (tensin 3)
- SNX19 (sorting nexin 19)
- ZNF692 (zinc finger protein 692)
- AP2B1 (adaptor related protein complex 2 subunit beta 1)
- C5orf22 (chromosome 5 open reading frame 22)
- TCF7 (transcription factor 7)
- PPP1R15B (protein phosphatase 1 regulatory subunit 15B)
- DOCK7 (dedicator of cytokinesis 7)
- INSYN2B (inhibitory synaptic factor family member 2B)
- ROCK2 (Rho associated coiled-coil containing protein kinase 2)
- LARP4 (La ribonucleoprotein 4)
- GUCA1B (guanylate cyclase activator 1B)
- ACOT6 (acyl-CoA thioesterase 6)
- EIF4EBP1 (eukaryotic translation initiation factor 4E binding protein 1)
- TMEM60 (transmembrane protein 60)
- RSAD1 (radical S-adenosyl methionine domain containing 1)
- ZBTB11 (zinc finger and BTB domain containing 11)
- TESMIN (testis expressed metallothionein like protein)
- RNF2 (ring finger protein 2)
- GYS1 (glycogen synthase 1)
- CERS3 (ceramide synthase 3)
- SP140L (SP140 like nuclear body protein)
- APOBEC2 (apolipoprotein B mRNA editing enzyme catalytic subunit 2)
- IQCC (IQ motif containing C)
- FLRT1 (fibronectin leucine rich transmembrane protein 1)
- PDZD2 (PDZ domain containing 2)
- LRRC8A (leucine rich repeat containing 8 VRAC subunit A)
- HENMT1 (HEN methyltransferase 1)
- POMK (protein O-mannose kinase)
- HCFC2 (host cell factor C2)
- MYSM1 (Myb like, SWIRM and MPN domains 1)
- EXOC4 (exocyst complex component 4)
- C1QTNF6 (C1q and TNF related 6)
- STAT3 (signal transducer and activator of transcription 3)
- WDR19 (WD repeat domain 19)
- CNRIP1 (cannabinoid receptor interacting protein 1)
- ACE (angiotensin I converting enzyme)
- RARRES2 (retinoic acid receptor responder 2)
- TTC23 (tetratricopeptide repeat domain 23)
- DCAF16 (DDB1 and CUL4 associated factor 16)
- ZNF320 (zinc finger protein 320)
- DCLRE1A (DNA cross-link repair 1A)
- TMEM185A (transmembrane protein 185A)
- TBC1D15 (TBC1 domain family member 15)
- RHOBTB3 (Rho related BTB domain containing 3)
- ZNF580 (zinc finger protein 580)
- CEP70 (centrosomal protein 70)
- KCTD16 (potassium channel tetramerization domain containing 16)
- POMT1 (protein O-mannosyltransferase 1)
- GFPT1 (glutamine--fructose-6-phosphate transaminase 1)
